BRD-K67439147_-666_MCF7_6.0_h_10.0_um
Homo sapiens, Harmonizome dataset LINCS L1000 CMAP Signatures of Differentially Expressed Genes for Small Molecules

Set type: small molecule perturbation
Association: gene-small molecule associations by differential expression of gene following small molecule perturbation
Measurement: gene expression by L1000 assay

Increased expression (66):
FOSL1 NOTCH1 CAPG RPS27L MSMO1 LGALS3BP CD9 LTF GSDME HLA-C RAD51C SRC CLU HLA-A SELL IGFBP6 IFITM3 AXL SESN1 FABP4 CD52 SRPX PEA15 TRIM22 CD36
ID2 FABP5 OXTR DNAJB2 RBP1 DKK1 SLC39A4 1060P11.3 GPER1 AMIGO2 FADS2 SLC16A4 PPP1R3C ID1 DUSP14 FAS MAP2K3 EREG CRYAB HLA-B DDIT4 FGF2 AQP4 CD58 GPX3
G0S2 ZMAT3 GSTP1 CA2 FTH1 GADD45A GPR183 GABARAPL1 TIMP1 CXCL13 FHL1 CDKN1A ADH1B CST3 APOC1 SOX9

Decreased expression (54):
KAT6B, BCL6, SHB, ZNF292, MYC, HPGD, HLA-DQA1, NEDD9, AUTS2, ELF3, RPS6KA5, CXADR, KAT6A, YWHAE, TACSTD2, KRT19, NCK1, ARID4B, TUSC3, NR2F2, ISLR, CD55, ESR1, FNDC3B, MYH11,
XPO7, A2M, SLC12A2, SLC5A3, DOCK4, PXDN, FAIM, DENND1B, UVRAG, MUC16, ACTG2, FGFR2, MTUS1, EVL, MUC4, SFRP4, IGF1R, LPAR6, LPP, SH3BP5, PDZRN3, HLA-DQB1, ZW10, AQP3, GNLY,
GAS1, SETBP1, CADM1, GAB2
